GSE202175_1_v_2_triptolide_mouse
Mus musculus (genes given as human orthologs), Harmonizome dataset RummaGEO Drug Perturbation Signatures

nc group replicate liver normal saline (nc) method oral gavage 7 days vs mtp group replicate liver 300î¼g/kg moderate dose tp (mtp) method oral gavage 7 days (RummaGEO, )

Study: GSE202175
Link: https://rummageo.com/term-search?q=GSE202175
Set type: drug perturbation
Association: gene-drug perturbation associations by differential expression of gene following drug perturbation
Measurement: gene expression by RNA-seq

Increased expression (15):
- ALPK2 (alpha kinase 2)
- CNTNAP1 (contactin associated protein 1)
- CRAT (carnitine O-acetyltransferase)
- DAP3 (death associated protein 3)
- GPER1 (G protein-coupled estrogen receptor 1)
- H3C13 (H3 clustered histone 13)
- JPH3 (junctophilin 3)
- LCAT (lecithin-cholesterol acyltransferase)
- LGI4 (leucine rich repeat LGI family member 4)
- MDH2 (malate dehydrogenase 2)
- MESP2 (mesoderm posterior bHLH transcription factor 2)
- POR (cytochrome p450 oxidoreductase)
- R3HDML (R3H domain containing like)
- RPL3L (ribosomal protein L3 like)
- SPG7 (SPG7 matrix AAA peptidase subunit, paraplegin)

Decreased expression (11):
- GLI4 (GLI family zinc finger 4)
- TERT (telomerase reverse transcriptase)
- DNAAF9 (dynein axonemal assembly factor 9)
- TRH (thyrotropin releasing hormone)
- IGIP (IgA inducing protein)
- SLC23A2 (solute carrier family 23 member 2)
- GASK1A (golgi associated kinase 1A)
- CD276 (CD276 molecule)
- JPT2 (Jupiter microtubule associated homolog 2)
- SLC26A4 (solute carrier family 26 member 4)
- MMD2 (monocyte to macrophage differentiation associated 2)
